Organism: Homo sapiens
Source: Enrichr library LINCS L1000 Chem Pert
Set type: genes differentially expressed after treatment with a drug or compound
Resource: https://clue.io/

Up-regulated or higher (101):
- AAMDC (adipogenesis associated Mth938 domain containing)
- ACAT2 (acetyl-CoA acetyltransferase 2)
- ACKR3 (atypical chemokine receptor 3)
- ACTR3 (actin related protein 3)
- ADA2 (adenosine deaminase 2)
- ALDH5A1 (aldehyde dehydrogenase 5 family member A1)
- ALG8 (ALG8 alpha-1,3-glucosyltransferase)
- ANXA3 (annexin A3)
- ANXA6 (annexin A6)
- APBB2 (amyloid beta precursor protein binding family B member 2)
- AQP9 (aquaporin 9)
- ASPN (asporin)
- ATF3 (activating transcription factor 3)
- ATP2A3 (ATPase sarcoplasmic/endoplasmic reticulum Ca2+ transporting 3)
- BBOF1 (basal body orientation factor 1)
- BCAM (basal cell adhesion molecule (Lutheran blood group))
- BLNK (B cell linker)
- CAV2 (caveolin 2)
- CCN2 (cellular communication network factor 2)
- CCND2 (cyclin D2)
- CCND3 (cyclin D3)
- CD1E (CD1e molecule)
- CD36 (CD36 molecule (CD36 blood group))
- CFLAR (CASP8 and FADD like apoptosis regulator)
- CHST1 (carbohydrate sulfotransferase 1)
- CILP (cartilage intermediate layer protein)
- CLEC11A (C-type lectin domain containing 11A)
- CLGN (calmegin)
- COL1A2 (collagen type I alpha 2 chain)
- COL5A2 (collagen type V alpha 2 chain)
- CTSS (cathepsin S)
- CTSV (cathepsin V)
- CXCL8 (C-X-C motif chemokine ligand 8)
- CYB5B (cytochrome b5 type B)
- CYP26B1 (cytochrome P450 family 26 subfamily B member 1)
- DPT (dermatopontin)
- EIF5A (eukaryotic translation initiation factor 5A)
- EPHX1 (epoxide hydrolase 1)
- ESR1 (estrogen receptor 1)
- FGG (fibrinogen gamma chain)
- FST (follistatin)
- FUT1 (fucosyltransferase 1 (H blood group))
- GAS6 (growth arrest specific 6)
- GJA1 (gap junction protein alpha 1)
- H1-2 (H1.2 linker histone, cluster member)
- HLA-DQA1 (major histocompatibility complex, class II, DQ alpha 1)
- HLA-DQB1 (major histocompatibility complex, class II, DQ beta 1)
- IDO1 (indoleamine 2,3-dioxygenase 1)
- IGHM (immunoglobulin heavy constant mu)
- INHBB (inhibin subunit beta B)
- IQCK (IQ motif containing K)
- ISG15 (ISG15 ubiquitin like modifier)
- KLK10 (kallikrein related peptidase 10)
- KLK8 (kallikrein related peptidase 8)
- LAMP3 (lysosome associated membrane protein 3)
- LRRC15 (leucine rich repeat containing 15)
- MICAL2 (microtubule associated monooxygenase, calponin and LIM domain containing 2)
- MMP1 (matrix metallopeptidase 1)
- MMP9 (matrix metallopeptidase 9)
- MSLN (mesothelin)
- NCF2 (neutrophil cytosolic factor 2)
- NMU (neuromedin U)
- NPR3 (natriuretic peptide receptor 3)
- PAWR (pro-apoptotic WT1 regulator)
- PCSK6 (proprotein convertase subtilisin/kexin type 6)
- PECAM1 (platelet and endothelial cell adhesion molecule 1)
- PIP (prolactin induced protein)
- PLVAP (plasmalemma vesicle associated protein)
- PODXL (podocalyxin like)
- PRG2 (proteoglycan 2, pro eosinophil major basic protein)
- PRKAR2B (protein kinase cAMP-dependent type II regulatory subunit beta)
- PSPH (phosphoserine phosphatase)
- PTGS1 (prostaglandin-endoperoxide synthase 1)
- PTPN6 (protein tyrosine phosphatase non-receptor type 6)
- RBBP8 (RB binding protein 8, endonuclease)
- RBP1 (retinol binding protein 1)
- RGCC (regulator of cell cycle)
- RSAD2 (radical S-adenosyl methionine domain containing 2)
- S100A8 (S100 calcium binding protein A8)
- SCGB1D2 (secretoglobin family 1D member 2)
- SCGB2A1 (secretoglobin family 2A member 1)
- SCGB2A2 (secretoglobin family 2A member 2)
- SCNN1A (sodium channel epithelial 1 subunit alpha)
- SERPINA6 (serpin family A member 6)
- SERPING1 (serpin family G member 1)
- SERPINI1 (serpin family I member 1)
- STC1 (stanniocalcin 1)
- STS (steroid sulfatase)
- TFPI2 (tissue factor pathway inhibitor 2)
- THY1 (Thy-1 cell surface antigen)
- TMPRSS3 (transmembrane serine protease 3)
- TNNC1 (troponin C1, slow skeletal and cardiac type)
- TPM4 (tropomyosin 4)
- TTC39A (tetratricopeptide repeat domain 39A)
- TYROBP (transmembrane immune signaling adaptor TYROBP)
- UCHL1 (ubiquitin C-terminal hydrolase L1)
- UCP2 (uncoupling protein 2)
- USP46 (ubiquitin specific peptidase 46)
- VOPP1 (VOPP1 WW domain binding protein)
- VTCN1 (V-set domain containing T cell activation inhibitor 1)
- ZMAT3 (zinc finger matrin-type 3)

Down-regulated or lower (121):
ABCA8, ABCF3, ABL1, ADNP, ADO, AHR, ATMIN, AXIN1, BAG3, CANT1, CCNA2, CCNE2, CCNG2, CD58, CDK7, CDKN1B, CEBPZ, COIL, CREB1, CYP1B1, DCLK1, DDIT4, DNAJB1, DUSP4, DUSP6,
EGR3, FASTKD5, FN1, FOXJ3, FZD7, GCNT1, GDF15, GOLGA8A, GSPT2, HNMT, HOMER1, HOXA5, HPGD, HSPA1A, HSPA8, HSPH1, IER3, IGFBP6, IMP3, IRS2, ISG20L2, IST1, JARID2, JMJD6, KANK1,
KDM5B, KEAP1, KHDC4, KRT7, LGALS3BP, MAF, MAPK6, MAT2A, MED1, MED21, MFAP1, MGP, MIA, NET1, NFIB, NFIL3, NFKBIA, NKX3-1, NR3C1, NRIP1, OAT, PATZ1, PENK, PHF3, PIP4K2B,
PLIN2, PRNP, PRP4K, PYGB, RAD9A, RBM7, RGS2, RLF, RNF139, RPL10, RPP38, RPS11, RSRP1, SATB1, SERPINB5, SETD5, SFRP1, SLC33A1, SLC38A2, SMAD3, SMAD7, SMG8, SMPDL3A, SORL1, SPOCK1,
SPRY2, SRC, SRPX, SRSF7, SUV39H1, SVIL, TBL1X, TBP, TBX3, TGFBR2, TGIF1, THAP11, TIPARP, TMX4, TSPYL5, VEZF1, VGLL4, WEE1, ZDHHC6, ZNF146, ZNF281

Gene set: LJP005 A375 24H-mitoxantrone-10
